O3FAR1 knockdown 96h MCF7
Homo sapiens, Enrichr library L1000 Kinase and GPCR Perturbations

Set type: genes differentially expressed after knockdown, knockout, mutation or overexpression of the named gene
Resource: https://clue.io/

Up-regulated or higher (300):
LOC100287483, SLC7A2, PIGA, CNTN5, SPINT3, NPHP1, RYR2, ADAM7, METTL2B, C5AR2, FOXL2, MTERF3, CLDN16, ATRX, KIR2DL2, STARD13, HMGN5, SPIDR, TERF1, TBC1D31, TUB, ZNF780B, SEPTIN7, SMIM2, YTHDC1,
RNPS1, TAS2R7, CHAT, NDUFS6, ANO2, FGF22, ADRA1B, PPP2R5A, CHRNB4, DPH5, DEPDC1, UTS2, TACR1, MBIP, FAM224A, NUDT7, GFRA4, AGA, RPL13, NPR2, PDSS2, QTRT2, LOC100507164, KLHL4, RAD23B,
CR1, RPS23, MTFR1, THAP9, SPATA31F2P, NIPAL2, ZNF471, AAGAB, GJA8, KCNV1, RPS3, OR2B2, MRPL13, BAIAP2, THSD4, EXTL1, ZNF280D, PSMA1, MRPL44, IGSF9B, OR51E2, COMMD10, SMG7-AS1, LCOR, TAAR5,
TEX15, AVPR1B, RIC3, CARF, TXLNG, MSH3, PDIA3, MLLT10, ZBTB33, FETUB, SLCO2B1, RPGR, PLSCR2, USE1, RPL5, EPHA5, HCRTR1, CNOT3, UTP14A, FAM90A1, SMAD5, RAB6A, GYS2, DMAC2, MLXIP,
WRAP53, SCAI, LARP7, HAP1, MYO3A, SEC14L3, USH2A, CEP41, OR7C1, SRSF10, ADAM18, TECTA, THPO, NOVA2, GPR32, AIRE, LINC00339, OR3A1, FER, PUS3, B3GALT1, ZFHX2, CMKLR2, HEXA-AS1, FARS2,
GALNT12, SLC25A14, GRK2, RBM3, PRR5L, PTPN9, PTTG1, PGM5, NUCB2, SLC25A30, EEA1, EDA, MGC13053, LIN7C, NANOG, MIS12, LOC100507619, PDS5A, ZNF468, TDRD1, GRIN2B, XRCC4, ANKRD34C, MAGOH2P, CEP162,
BICD2, TWF1, KIAA1654, IK, IFNA16, ULK4, POLR1HASP, LOC100127886, ATP8A2, ACACB, LOC257152, ANOS1, OR2J3, AGER, IFNA1, MBTD1, KRTAP1-3, EYA3, NUDT9, SCN11A, RPL39, MICALL1, PRKG2, RAD54B, SORCS3,
CCL11, EPOR, PDE6H, PECR, NDUFV2, NEMF, TRAF3IP2, LNPEP, LY6G6E, IMP3, SOX1, PDAP1, PRIM2, MYT1L, PRKG1, SH3BP5, TAS2R4, NOTCH1, RPL37, OCLM, MXD1, WIPF2, CRYBB2, HOXD13, FOXD3,
BNIP1, VEZT, BTG4, ADRB3, HS6ST1, B3GALT5, FRAS1, PRO2964, NCOR2, GPX5, ADAMTS6, SRP72, WDR73, GNRH1, RBMY2FP, MRPL20, GPR68, PCDHGA11, ZSCAN12, SPOUT1, PRLR, RPS3A, DUX4L8, PPIAL4A, LHCGR,
TEX12, SEC22A, TBC1D30, IL5RA, SCYL2, TICAM1, PRPH2, EHD4, WWC2, HSD3B2, PTH, PRX, FLJ11292, SPRED2, NUDT15, XYLB, ING2, NDUFA2, PLEKHS1, DCLK2, TESPA1, MATR3, PCDH11X, RPL7, GAS8-AS1,
PKNOX1, C12orf43, TAS2R9, CXCR4, MRPS28, GNRHR, STXBP5L, TMEM120B, EIF4H, ZNF355P, CCDC177, OR2F2, CEP290, GTF3C5, CILK1, CDV3, KIAA0408, AKAP8, GARRE1, OPN1SW, VENTXP1, RAD52, HLF, GCHFR, HRH3,
CDKL1, MRPL39, FAM204A, OR10H2, SUV39H2, TINF2, PREX2, ZNF287, TSFM, OR2B6, MAP1LC3B, MTRF1L, SLC8A1, DMC1, ZNF480, COX7A2, TRMO, ADCY10, CEP63, QSER1, BPESC1, PITPNM3, TOX4, SMIM8, STEEP1

Down-regulated or lower (300):
AARSD1, ABCB7, ABLIM3, ACAP2, ACE, ACOX2, ACR, ACTL7A, ADAM12, ADRA1A, AGFG1, AGRN, ALOX12, ANKRD28, ANKRD40, APBB1, APC2, APH1B, AQP6, ARFGAP2, ARPIN, ASIC4, ATAD2B, AURKAIP1, BLVRA,
BMAL2, BMP10, BMP6, BRD7P3, BTC, C1orf159, C2orf42, C3orf18, C8A, C8orf44, CACNG5, CACTIN, CAPN6, CAPN9, CATSPERG, CCDC134, CCDC28A, CCDC33, CD6, CDH20, CDIPT, CDKN2A-AS1, CDKN2D, CEP250, CEP85,
CHD4, CHRD, CKAP5, CLCN1, CLCN3, CLDN14, CLDN9, CNOT9, CNTNAP1, COIL, COPB2, COX10, CPLANE2, CROCC, CRY2, CSF2, CSN2, CST8, CXCR6, CYB561, CYP2C18, CYP2U1, DCAKD, DEF6, DLGAP1,
DNAJC16, DNPEP, DOC2B, DOLK, DTNB, DUS1L, DVL1, DVL3, ENO2, EPS8L3, ERCC3, ETV7, EVC, EVPL, EXOG, FBP2, FGR, FHL3, FOXC2, FSHR, FTSJ3, FZD2, GABRG3, GABRQ, GAL3ST1,
GAL3ST4, GALR2, GAS6, GJB3, GLRA1, GLRX3, GNA11, GNB5, GPR45, GRAP2, GRK1, GRM7, GTF3C1, H2AP, H2BC15, HDAC7, HERC3, HIP1R, HLCS, HNF1B, HNF4A, HSD17B3, HTR1D, IL36G, INPP1,
INTS14, INTS15, IRGQ, ITFG1, ITGA2B, ITGAM, ITGB5, JMJD4, KCNC4, KIF1B, KIF23, KIR3DX1, KRTAP5-9, LALBA, LCAT, LDAH, LGMN, LHX1, LHX5, LIMK1, LIMK2, LINC00328, LINC01565, LLGL1, LMNB2,
LMX1B, LOC100131532, LOC254896, LOC399904, LPAR2, LRP6, MADD, MAPK8IP1, MAST2, MBD3, MCM6, MED13, MELTF, MIA2, MLH3, MOS, MPL, MRPL41, MTOR, MUL1, MYH13, MYO7B, NAGLU, NAT8B, NCAPH2,
NCLN, NFKBIB, NLRP1, NLRP2, NNT, NOL12, NOL9, NPLOC4, NRL, NRXN2, NT5C, NTN3, NUBP2, NUP153, OCM2, OLIG2, ONECUT1, OPRL1, OR11A1, OR1F2P, OR2H1, PAK1, PAK6, PAX2, PCYT1B,
PDHA2, PHF2, PITPNA, PITX3, PIWIL2, PLA2G2D, PLLP, PLXNB1, POLRMT, PPEF1, PPIL6, PPP2R2D, PRDM16, PREP, PRRG2, PSG7, PSMB8, PSME1, R3HCC1, RAE1, RALB, RAMP2, RAP2B, RNF2, RNF8,
RNPEPL1, ROM1, RPLP1, RPS27, SARDH, SDF2, SEC61A2, SERPINB10, SFMBT1, SLC12A4, SLC13A2, SLC34A1, SLC35C1, SLC35F6, SLIT1, SMCP, SMG7, SQSTM1, SSTR1, ST3GAL2, STARD3, STRADA, SUV39H1, SYDE1, TBC1D29P,
TBC1D8, TBX2, TCF3, TECPR2, TFDP2, TFEB, TGFBRAP1, THAP7, TIA1, TM9SF3, TMEM109, TMEM140, TMEM151B, TMEM39A, TMEM40, TNF, TNNI3, TNP1, TNPO2, TONSL, TP53BP1, TPM1, TPRA1, TRAM2, TRBV10-2,
TRIM17, TRMT1L, TRMT2A, TRPC4AP, TSPY1, TSSK1B, TTC23, TTLL4, UBOX5, UIMC1, UNC45A, USP21, USP32, USP49, USP7, UTP18, VSIG10, WDR18, WDR48, XCR1, ZDHHC18, ZHX3, ZNF221, ZNF451, ZWINT
